# DDX5

Organism: Homo sapiens
Source: CM4AI KOLF21J CRISPRi Gene Perturbation Atlas, Harmonizome

Up-regulated genes (259):
ARSF, ZNF142, PDK4, SYT5, HTR3C, HPX, ARHGAP29, DPM3, LYZL6, H2BC14, SPEM1, ACER1, LGSN, TDO2, HTR1B, MAGEC3, CELF6, DQX1, VIT, ZAR1, SLC6A3, CXorf65, OR2B6, MUC15, BIRC3,
A3GALT2, SLC24A5, TREX2, MORC1, PLEK2, CA7, AMBP, ADIPOQ, BCL2L10, SLC25A41, OR5B12, TEX29, SLC5A7, ERFL, S100A14, MUC19, KCNS3, DYRK1B, SLC26A9, ENTPD8, LRRC43, KCNN4, TARM1, SIX2, SLC25A2,
GABRG1, C5orf34, SMCO3, TRPV6, RILPL2, PDZD9, AGBL4, TAF11, TCF21, SLFN11, FSCN3, CD8B, LRTM1, IL16, UGT1A7, ALLC, ZNF835, SPMIP10, ANAPC4, IP6K3, APOBEC3H, NEUROD4, TLX2, PCDHGA3, SLC6A4,
DMRT3, H1-8, LRRC71, ETV2, COL15A1, NIN, ST6GALNAC2, CMTM5, TPPP2, EGR2, HLA-DQA1, MAOB, PTPN20, ATP1A4, CLEC2B, HMBOX1, HPS5, ING1, PPP1R27, GSTT2, DCAF12L2, SAG, HSPG2, PRR23A, DUSP26,
SCEL, UNC93A, OVCH2, SIX6, ECD, MMP3, C1GALT1C1L, PTPRK, PRSS23, THPO, FAM151A, FETUB, SCIN, SLC4A9, UTRN, DEFB131B, TCAP, NOCT, TMEM121, NES, ATR, NRGN, KATNB1, NPNT, CCR6,
VENTX, INHBB, F5, AKR7A3, RBM15, ATP2B2, ADAM10, S100A1, NALCN, SLC26A4, DNASE1L2, GTF3C1, DYNLT5, CHRDL2, PLAGL1, TRPM3, PCDH8, MMP26, CHI3L2, ZC3H12C, ANKRD54, SASH3, DNAAF6, CLEC20A, DMRTA2,
ALOX15B, GREM1, CCDC74A, KRTAP2-3, CLK2, C2CD4A, TALDO1, PNLIPRP1, MYEOV, FYB1, HIGD2B, GOLGA6B, NXT1, NPIPA9, CLDN22, DPEP2NB, HSP90B1, TMC8, GOLGA6D, CRYGA, ZBTB18, OR52K1, NPPA, ICAM2, TBC1D10C,
IMPG1, MSMB, ZPBP, OR14A16, FBP1, TMEM31, TRPM8, TXNDC2, RGPD8, IL12A, CENPM, FGFR1, KCNT1, POTEE, PLAG1, CYP3A4, FAM161B, GCNT3, DBH, RAD9B, CLCNKB, SLURP2, DMRTC1, RAB2B, TTR,
PLA2G12B, NANOS3, GNA15, HAUS4, USP14, COL9A3, PRSS22, GSG1, HSPA4L, ARSH, CEP250, SGIP1, TMEM255A, YIPF7, TAT, TMEM98, TEX35, HTRA4, C9orf50, MTTP, GJB4, PF4, OR6X1, TUBA3D, TICAM1,
FSCN2, CSNK2A3, IL1R2, ARL2, PIH1D2, IDI2, CNTNAP4, SIAH3, PCDHA2, TRIM10, TIMMDC1, BMAL1, KRABD1, SOST, NUTM2G, MAP3K7CL, OLAH, CDH12, RIPK4, PAX7, HRK, CCDC186, MS4A5, C3orf80, GATA3,
SLC22A16, HAMP, ISL1, GRM4, ZNF280C, STX2, BTNL2, C11orf91, MMP24OS
